Loperamide (hydrochloride)_NCI-H2347
Homo sapiens, Harmonizome dataset Tahoe Therapeutics Tahoe 100M Perturbation Atlas

Loperamide (hydrochloride) perturbation in NCI-H2347 cell line (Tahoe Therapeutics)

Set type: drug perturbation
Association: gene-drug perturbation associations by differential expression of gene following drug perturbation
Measurement: gene expression by RNA-seq

Increased expression (100):
- HSP90AB1 (heat shock protein 90 alpha family class B member 1)
- UBA6 (ubiquitin like modifier activating enzyme 6)
- CTNNB1 (catenin beta 1)
- HSP90AA1 (heat shock protein 90 alpha family class A member 1)
- RNF145 (ring finger protein 145)
- MAP4K5 (mitogen-activated protein kinase kinase kinase kinase 5)
- FXR1 (FMR1 autosomal homolog 1)
- MSN (moesin)
- NPM1 (nucleophosmin 1)
- HMGB2 (high mobility group box 2)
- DHX15 (DEAH-box helicase 15)
- ASPH (aspartate beta-hydroxylase)
- TFG (trafficking from ER to golgi regulator)
- MT2A (metallothionein 2A)
- CAPZA2 (capping actin protein of muscle Z-line subunit alpha 2)
- NUP58 (nucleoporin 58)
- DHX9 (DExH-box helicase 9)
- HNRNPDL (heterogeneous nuclear ribonucleoprotein D like)
- FAM162A (family with sequence similarity 162 member A)
- PSMD14 (proteasome 26S subunit, non-ATPase 14)
- PPP1R15A (protein phosphatase 1 regulatory subunit 15A)
- TOP2A (DNA topoisomerase II alpha)
- MIER1 (MIER1 transcriptional regulator)
- ATP13A3 (ATPase 13A3)
- HNRNPM (heterogeneous nuclear ribonucleoprotein M)
- ANXA5 (annexin A5)
- SET (SET nuclear proto-oncogene)
- HNRNPA2B1 (heterogeneous nuclear ribonucleoprotein A2/B1)
- NCKAP1 (NCK associated protein 1)
- LUC7L3 (LUC7 like 3 pre-mRNA splicing factor)
- HNRNPU (heterogeneous nuclear ribonucleoprotein U)
- TRA2B (transformer 2 beta homolog)
- CALM2 (calmodulin 2)
- DHFR (dihydrofolate reductase)
- DSPP (dentin sialophosphoprotein)
- EZR (ezrin)
- PDIA6 (protein disulfide isomerase family A member 6)
- HNRNPA1 (heterogeneous nuclear ribonucleoprotein A1)
- EIF4G1 (eukaryotic translation initiation factor 4 gamma 1)
- USP3 (ubiquitin specific peptidase 3)
- TSC22D2 (TSC22 domain family member 2)
- IFIT2 (interferon induced protein with tetratricopeptide repeats 2)
- ERO1A (endoplasmic reticulum oxidoreductase 1 alpha)
- UGCG (UDP-glucose ceramide glucosyltransferase)
- BHLHE40 (basic helix-loop-helix family member e40)
- HILPDA (hypoxia inducible lipid droplet associated)
- SLMAP (sarcolemma associated protein)
- OSBPL9 (oxysterol binding protein like 9)
- IFIT3 (interferon induced protein with tetratricopeptide repeats 3)
- SLC20A1 (solute carrier family 20 member 1)
- SSBP2 (single stranded DNA binding protein 2)
- RAD23B (RAD23 nucleotide excision repair protein B)
- TAF1D (TATA-box binding protein associated factor, RNA polymerase I subunit D)
- PABPN1 (poly(A) binding protein nuclear 1)
- KDM1A (lysine demethylase 1A)
- BNIP3L (BCL2 interacting protein 3 like)
- TPM3 (tropomyosin 3)
- U2SURP (U2 snRNP associated SURP domain containing)
- SCAF4 (SR-related CTD associated factor 4)
- PNISR (PNN interacting serine and arginine rich protein)
- DNAJC5 (DnaJ heat shock protein family (Hsp40) member C5)
- HSPD1 (heat shock protein family D (Hsp60) member 1)
- TMA7 (translation machinery associated 7 homolog)
- ZNF292 (zinc finger protein 292)
- MSMO1 (methylsterol monooxygenase 1)
- OTUD4 (OTU deubiquitinase 4)
- SRRM1 (serine and arginine repetitive matrix 1)
- SPOPL (speckle type BTB/POZ protein like)
- FAM13A (family with sequence similarity 13 member A)
- FOSL1 (FOS like 1, AP-1 transcription factor subunit)
- HMGN2 (high mobility group nucleosomal binding domain 2)
- HSP90B1 (heat shock protein 90 beta family member 1)
- PNN (pinin, desmosome associated protein)
- FEM1C (fem-1 homolog C)
- HNRNPR (heterogeneous nuclear ribonucleoprotein R)
- KCNQ5 (potassium voltage-gated channel subfamily Q member 5)
- SREK1IP1 (SREK1 interacting protein 1)
- UBE2Q2 (ubiquitin conjugating enzyme E2 Q2)
- TNIP1 (TNFAIP3 interacting protein 1)
- SSB (small RNA binding exonuclease protection factor La)
- MYO1B (myosin IB)
- HDAC3 (histone deacetylase 3)
- SLK (STE20 like kinase)
- SFPQ (splicing factor proline and glutamine rich)
- THSD4 (thrombospondin type 1 domain containing 4)
- PPP1R2 (protein phosphatase 1 regulatory inhibitor subunit 2)
- HNRNPH1 (heterogeneous nuclear ribonucleoprotein H1)
- ZRANB2 (zinc finger RANBP2-type containing 2)
- NALF1 (NALCN channel auxiliary factor 1)
- RPL21 (ribosomal protein L21)
- AGFG1 (ArfGAP with FG repeats 1)
- USP12 (ubiquitin specific peptidase 12)
- SMC3 (structural maintenance of chromosomes 3)
- KCTD3 (potassium channel tetramerization domain containing 3)
- DDX60L (DExD/H-box 60 like)
- BCLAF1 (BCL2 associated transcription factor 1)
- GPX4 (glutathione peroxidase 4)
- TEX10 (testis expressed 10)
- HSPA8 (heat shock protein family A (Hsp70) member 8)
- ATG3 (autophagy related 3)

Decreased expression (100):
- GAPDH (glyceraldehyde-3-phosphate dehydrogenase)
- ACTG1 (actin gamma 1)
- FN1 (fibronectin 1)
- ITGA2 (integrin subunit alpha 2)
- EXT1 (exostosin glycosyltransferase 1)
- PABPC1 (poly(A) binding protein cytoplasmic 1)
- FNDC3B (fibronectin type III domain containing 3B)
- EFNA5 (ephrin A5)
- TMSB10 (thymosin beta 10)
- LIMCH1 (LIM and calponin homology domains 1)
- POTEF (POTE ankyrin domain family member F)
- SAMD4A (sterile alpha motif domain containing 4A)
- EIF1 (eukaryotic translation initiation factor 1)
- LMO7 (LIM domain 7)
- LPP (LIM domain containing preferred translocation partner in lipoma)
- TPT1 (tumor protein, translationally-controlled 1)
- ZSWIM6 (zinc finger SWIM-type containing 6)
- FBXO32 (F-box protein 32)
- GBE1 (1,4-alpha-glucan branching enzyme 1)
- RPL34 (ribosomal protein L34)
- ALCAM (activated leukocyte cell adhesion molecule)
- IGFBP3 (insulin like growth factor binding protein 3)
- ERBIN (erbb2 interacting protein)
- SMURF1 (SMAD specific E3 ubiquitin protein ligase 1)
- UBC (ubiquitin C)
- VCL (vinculin)
- RPL35A (ribosomal protein L35a)
- MYO1E (myosin IE)
- GNAS (GNAS complex locus)
- SH3KBP1 (SH3 domain containing kinase binding protein 1)
- DCBLD2 (discoidin, CUB and LCCL domain containing 2)
- PTMA (prothymosin alpha)
- SEC31A (SEC31 homolog A, COPII component)
- TM4SF1 (transmembrane 4 L six family member 1)
- FNIP1 (folliculin interacting protein 1)
- ARHGAP5 (Rho GTPase activating protein 5)
- RCOR1 (REST corepressor 1)
- RAB11FIP1 (RAB11 family interacting protein 1)
- RPS23 (ribosomal protein S23)
- CD2AP (CD2 associated protein)
- MICAL3 (microtubule associated monooxygenase, calponin and LIM domain containing 3)
- TPM4 (tropomyosin 4)
- GOLGA4 (golgin A4)
- LAMB3 (laminin subunit beta 3)
- CD55 (CD55 molecule (Cromer blood group))
- RAB7A (RAB7A, member RAS oncogene family)
- ABTB2 (ankyrin repeat and BTB domain containing 2)
- P4HA1 (prolyl 4-hydroxylase subunit alpha 1)
- GFPT1 (glutamine--fructose-6-phosphate transaminase 1)
- PALLD (palladin, cytoskeletal associated protein)
- TRIO (trio Rho guanine nucleotide exchange factor)
- HLA-A (major histocompatibility complex, class I, A)
- FBXO34 (F-box protein 34)
- NPEPPS (aminopeptidase puromycin sensitive)
- TMSB4X (thymosin beta 4 X-linked)
- NF1 (neurofibromin 1)
- NDRG1 (N-myc downstream regulated 1)
- S100A6 (S100 calcium binding protein A6)
- NIPBL (NIPBL cohesin loading factor)
- UBE2H (ubiquitin conjugating enzyme E2 H)
- ERRFI1 (ERBB receptor feedback inhibitor 1)
- SOX4 (SRY-box transcription factor 4)
- FTH1 (ferritin heavy chain 1)
- TMEM165 (transmembrane protein 165)
- RPS24 (ribosomal protein S24)
- ARIH1 (ariadne RBR E3 ubiquitin protein ligase 1)
- IFI6 (interferon alpha inducible protein 6)
- MYO6 (myosin VI)
- ELL2 (elongation factor for RNA polymerase II 2)
- RPL30 (ribosomal protein L30)
- MAP4 (microtubule associated protein 4)
- BASP1 (brain abundant membrane attached signal protein 1)
- CTNND1 (catenin delta 1)
- LOC112694756 (uncharaterized LOC112694756)
- CASK (calcium/calmodulin dependent serine protein kinase)
- OCLN (occludin)
- ARID4B (AT-rich interaction domain 4B)
- CAPN2 (calpain 2)
- FHIP1A (FHF complex subunit HOOK interacting protein 1A)
- ATP1B1 (ATPase Na+/K+ transporting subunit beta 1)
- RPS13 (ribosomal protein S13)
- OSMR (oncostatin M receptor)
- CCND1 (cyclin D1)
- ITCH (itchy E3 ubiquitin protein ligase)
- VGLL3 (vestigial like family member 3)
- RPS25 (ribosomal protein S25)
- UBAP1 (ubiquitin associated protein 1)
- MDM2 (MDM2 proto-oncogene)
- PLOD2 (procollagen-lysine,2-oxoglutarate 5-dioxygenase 2)
- PARD3 (par-3 family cell polarity regulator)
- KMT2C (lysine methyltransferase 2C)
- S100A10 (S100 calcium binding protein A10)
- HLA-B (major histocompatibility complex, class I, B)
- KRT7 (keratin 7)
- NFKBIZ (NFKB inhibitor zeta)
- ARHGAP20 (Rho GTPase activating protein 20)
- CEP350 (centrosomal protein 350)
- GRB10 (growth factor receptor bound protein 10)
- BLZF1 (basic leucine zipper nuclear factor 1)
- ARF1 (ARF GTPase 1)
